Set: LJP005 BT20 24H-SU-11274-10
Species: Homo sapiens
Database: Enrichr library LINCS L1000 Chem Pert
Set type: genes differentially expressed after treatment with a drug or compound
Resource: https://clue.io/

Up-regulated or higher (53):
- ABHD4 (abhydrolase domain containing 4, N-acyl phospholipase B)
- ACSL1 (acyl-CoA synthetase long chain family member 1)
- AKR1B10 (aldo-keto reductase family 1 member B10)
- ARG2 (arginase 2)
- BAG3 (BAG cochaperone 3)
- CLGN (calmegin)
- CSTA (cystatin A)
- CYP51A1 (cytochrome P450 family 51 subfamily A member 1)
- DHCR24 (24-dehydrocholesterol reductase)
- DHCR7 (7-dehydrocholesterol reductase)
- FADS1 (fatty acid desaturase 1)
- GDF15 (growth differentiation factor 15)
- GOLGA8A (golgin A8 family member A)
- GOLGA8B (golgin A8 family member B)
- GPNMB (glycoprotein nmb)
- GREB1 (growth regulating estrogen receptor binding 1)
- H1-2 (H1.2 linker histone, cluster member)
- H2AC6 (H2A clustered histone 6)
- H2BC12 (H2B clustered histone 12)
- H2BC12L (H2B clustered histone 12 like)
- H2BC5 (H2B clustered histone 5)
- H2BC8 (H2B clustered histone 8)
- H3C10 (H3 clustered histone 10)
- HMGCR (3-hydroxy-3-methylglutaryl-CoA reductase)
- HMGCS1 (3-hydroxy-3-methylglutaryl-CoA synthase 1)
- HMOX1 (heme oxygenase 1)
- HSPA1A (heat shock protein family A (Hsp70) member 1A)
- HSPA6 (heat shock protein family A (Hsp70) member 6)
- IDI1 (isopentenyl-diphosphate delta isomerase 1)
- INSIG1 (insulin induced gene 1)
- IRS2 (insulin receptor substrate 2)
- LDLR (low density lipoprotein receptor)
- ME1 (malic enzyme 1)
- MSMO1 (methylsterol monooxygenase 1)
- N4BP2L2 (NEDD4 binding protein 2 like 2)
- PGD (phosphogluconate dehydrogenase)
- PIR (pirin)
- PTN (pleiotrophin)
- RAP1GAP (RAP1 GTPase activating protein)
- RASSF2 (Ras association domain family member 2)
- RBM47 (RNA binding motif protein 47)
- RNF144A (ring finger protein 144A)
- SC5D (sterol-C5-desaturase)
- SCD (stearoyl-CoA desaturase)
- SDCBP (syndecan binding protein)
- SHTN1 (shootin 1)
- SIDT2 (SID1 transmembrane family member 2)
- SMCO4 (single-pass membrane protein with coiled-coil domains 4)
- SQLE (squalene epoxidase)
- TDP2 (tyrosyl-DNA phosphodiesterase 2)
- UBQLN2 (ubiquilin 2)
- UGDH (UDP-glucose 6-dehydrogenase)
- XPNPEP1 (X-prolyl aminopeptidase 1)

Down-regulated or lower (54):
AMIGO2, ANXA3, ARHGAP29, ARHGDIB, C1QTNF3, CAV1, CAVIN1, CCN1, CDC25A, CDC45, CDH3, CFH, CP, CPM, CXCL14, DHFR, ENC1, FANCI, FXYD5, HBB, HLA-DQA1, IGKC, IGKV1-5, JUN, KRT17,
KRT23, KRT5, LRRC17, MARCKSL1, MCM3, MET, MMP7, MYBL2, NNMT, NUCKS1, PDGFD, PDLIM1, PLSCR3, PPP1R14B, PTMA, RANBP1, RBPMS, RPL38, RRM1, SERPINB5, SET, SOSTDC1, TEAD4, THBS1, TK1,
TPM1, TUBB6, TYMS, VTCN1
